Experiment: BATF KO MOUSE GSE54215 CREEDSID GENE 1522 UP
Species: Mus musculus (genes given as human orthologs)
Database: ChEA3 benchmark signatures
Content: genes that go up after a single transcription factor is knocked out, knocked down or overexpressed (GEO study)

Genes (215):
ABRACL ACOT9 ACSL5 ACTB ACTG1 ADGRE5 ALOX5AP ANXA1 ANXA5 AP3S1 ATP5F1D ATP5F1E BANK1 BOLA2 BTG1 BTG2 CALR CAPZA2 CAPZB CASP1 CCL5 CCR2 CCR6 CCT5 CD163L1
CD24 CD44 CD52 CD72 CD74 CD79B CHSY1 CIRBP CNP COTL1 COX7A2L CRIP1 CRLF2 CST7 CTSG CTSS CTSW CTSZ CYBA CYBB CYCS DAZAP2 DBI DDIT4 EEF1A1
EEF1B2 EEF1D EEF1G EIF3I EIF4B EIF5A ELOVL5 EOMES ERO1A ERP29 F13A1 FBL FCER1G FCMR FGF13 FLNA FOS FTH1 FUS FXYD5 GAPDH GAS5 GBP2 GBP3 GBP6
GBP7 GIMAP3P GIMAP4 GIMAP7 GM2A GNG10 GPX1 GRN GVINP1 GZMA GZMB HCST HINT1 HMGB1 HNRNPA1 HNRNPAB HP HPRT1 HSP90B1 HSPA5 HSPA8 ID2 IFI30 IFITM3 IGHM
IGLC2 IL18R1 IL2RG IRF1 IRGM ITGB2 JCHAIN JUN JUND KLRC1 KLRK1 LAMP1 LCP1 LGALS1 LGALS3 LSM4 LY6D LY6E LY86 MANF MPO MS4A1 MS4A3 MTPN NEAT1
NLRC5 NME2 NOP53 NPC2 NPM1 NPTN NRROS P4HB PARK7 PDE2A PDIA3 PDIA4 PFDN5 PFN1 PGK1 PLAAT3 PLAC8 PNP POU2AF1 PRG2 PRR13 PRTN3 PSAP PSMA2 PSMB10
PSMB8 PSMB9 PSME1 PSME2 PTPN18 RBM3 RPL10 RPL13 RPL17 RPL22 RPL3 RPL38 RPL39 RPL6 RPN1 RPS13 RPS15A RPS18 RPS19 RPS2 RPS20 RPS27A RPS28 RPS4X RPS9
S100A11 S100A4 S100A6 S100A8 S100A9 SDF2L1 SEC61G SEMA4A SERINC3 SERP1 SH3BGRL3 SLC28A2 SLPI SNX17 SPCS2 SPN STAT1 STX7 TAGLN2 TKT TM6SF1 TMBIM6 TMEM123 TMEM176A TMEM176B
TOMM20 TPM3 TPT1 TSPO TUBA1B TXNDC5 TYROBP UBALD2 UQCRFS1 USE1 VCP VCPKMT VDAC2 VIM XBP1
